Gene list: BRD-K81528515_nilotinib_SKBR3_24_h_3.33_um
Species: Homo sapiens
Database: Harmonizome dataset LINCS L1000 CMAP Signatures of Differentially Expressed Genes for Small Molecules
Set type: small molecule perturbation
Association: gene-small molecule associations by differential expression of gene following small molecule perturbation
Measurement: gene expression by L1000 assay

Increased expression (29):
SINHCAF, FGFR3, PDZK1IP1, KIAA0753, LY75, F12, OLFM4, LGALS1, PON2, KRT13, IGL, 1060P11.3, IL32, FGFR2, CBR3, IGKV1-5, CEACAM7, FHL1, MMP7, IGKC, H1-0, CEBPZ, IGHM, IGHD, RCN1,
AHNAK, CCND2, POU2AF1, PACSIN3

Decreased expression (36):
- ACTA2 (actin alpha 2, smooth muscle)
- AHR (aryl hydrocarbon receptor)
- APOD (apolipoprotein D)
- AZGP1 (alpha-2-glycoprotein 1, zinc-binding)
- CAPN1 (calpain 1)
- CD36 (CD36 molecule (CD36 blood group))
- CLGN (calmegin)
- COL5A1 (collagen type V alpha 1 chain)
- EIF1AY (eukaryotic translation initiation factor 1A Y-linked)
- ENPP4 (ectonucleotide pyrophosphatase/phosphodiesterase 4)
- FABP4 (fatty acid binding protein 4)
- FLG (filaggrin)
- FPR1 (formyl peptide receptor 1)
- GSTM3 (glutathione S-transferase mu 3)
- H2BC12 (H2B clustered histone 12)
- HNMT (histamine N-methyltransferase)
- HTRA1 (HtrA serine peptidase 1)
- INHBB (inhibin subunit beta B)
- KRT14 (keratin 14)
- KRT17 (keratin 17)
- LOX (lysyl oxidase)
- LXN (latexin)
- MSMO1 (methylsterol monooxygenase 1)
- NR2F1 (nuclear receptor subfamily 2 group F member 1)
- POSTN (periostin)
- RARRES1 (retinoic acid receptor responder 1)
- RGS4 (regulator of G protein signaling 4)
- S100A2 (S100 calcium binding protein A2)
- SCGB2A2 (secretoglobin family 2A member 2)
- SKAP2 (src kinase associated phosphoprotein 2)
- SLIT2 (slit guidance ligand 2)
- SPARCL1 (SPARC like 1)
- TES (testin LIM domain protein)
- VCAN (versican)
- XBP1 (X-box binding protein 1)
- ZNF91 (zinc finger protein 91)
